# A549 ITSA-1 100NM 24H

Organism: Homo sapiens
Source: Enrichr library Sciplex Drug Perturbation Signatures 2025
Set type: genes differentially expressed after treatment with a drug or compound
Resource: https://jaspar.elixir.no/

Up-regulated or higher (500):
AAK1 ABCB9 ABCC1 ABCC2 ABHD12 ABHD17B ABHD2 ABTB3 ACAP2 ACLY ACOT7 ACTG1 ACTN4 ADAM9 ADD2 ADGRG6 ADRM1 AHNAK AKR1B1 AKR1B10 AKR1C1 AKR1C2 AKR1C3 ALDH1A1 ALDH3A1
ALDH3A2 AMOTL1 ANKHD1-EIF4EBP3 ANKRD11 ANKRD17 ANO10 ANXA1 AP2S1 AP4S1 APPL2 AREG ARHGAP18 ARHGAP24 ARHGAP35 ARHGEF3 ARID1A ARID4B ARL15 ARL4C ARMH3 ASPH ATG9A ATL2 ATM ATMIN
ATP1A4 ATP8B2 ATRAID AUP1 B3GALNT2 BASP1 BAZ1A BAZ2A BCL6 BFAR BICDL1 BIRC3 BLM BLTP1 BPNT2 BPTF BRCA1 BRI3BP BRIP1 BSG BTF3L4 BUD23 CACNA2D1 CALR CANX
CAPN1 CAPN7 CBX5 CCDC14 CCDC88A CD151 CDC42BPA CDC50A CELF1 CELSR1 CENPE CENPK CEP128 CEP290 CES2 CHCHD3 CHORDC1 CHST11 CLPTM1 CLSPN CLSTN1 CLTA CLU CMIP CMTM8
COASY CORO1C COX8A CPEB2 CPLANE1 CPNE4 CROCC CSE1L CST1 CTNNA3 CTSD CTSL CYBA CYBC1 CYP1B1 CYP4F3 DAG1 DCAKD DCBLD2 DCTN4 DDX42 DENND4A DGKG DIAPH2 DIXDC1
DLG5 DLGAP3 DNAJC7 DOCK4 DPP9 DPYSL2 DST DYNC1H1 EDN1 EFNA5 EFTUD2 EGFR EIF3I EIF4G3 EIPR1 ELF3 ELP6 EMP3 ENO1 ENTPD6 EP300 EPHB4 EPHX1 ERC1 ERC2
EREG ERLEC1 ERO1A EVA1C EVI5 EXOC4 EYA4 FADS2 FAF1 FAM120A FANCI FBN2 FBXL20 FDPS FDXR FMNL2 FOXK2 FOXN2 FOXO3 FRS2 FRYL FTH1 FTL G3BP2 GABARAP
GALNT1 GAPDH GCNT2 GDE1 GET3 GFM2 GFOD1 GLG1 GPATCH2 GPRC5A GPX2 GRB2 GRK3 GSK3B GTF2I HACD3 HADHA HCFC1 HDAC8 HECTD1 HECTD4 HGD HIPK2 HMGCS1 HMMR
HNF1A HNRNPC HORMAD1 HPRT1 HSP90AA1 HSP90AB1 HSPA9 IFFO2 IMMP2L INTS7 IPO5 IPO7 ITFG1 ITGA6 ITGAV JUP KANK1 KDELR1 KDM2A KHSRP KIAA1217 KIAA2013 KMT2B KMT2D KNL1
KRT8 KRT81 LARP4 LARS2 LASP1 LCOR LDHA LIMD1 LMBR1 LMNB1 LMTK2 LONRF2 LPP LRIG1 LRP10 LRP6 LRRFIP1 LZTFL1 MACF1 MAD1L1 MAGI2 MAML3 MAU2 MBNL2 MBOAT7
MCM3AP MCTP1 MDN1 MED14 MED15 MEF2A MESD METTL6 MFGE8 MGST3 MICAL3 MMP28 MMS22L MPG MRPL3 MRPS26 MSH3 MTA3 MTHFD1 MUSK MYH9 MYL6 MYO1E MYO9B MYRF
MYSM1 NAA38 NCKAP1 NCOR1 NDUFS4 NEDD4L NEIL3 NEK9 NF1 NHSL1 NIBAN2 NME4 NOCT NOTCH3 NPM1 NQO1 NRCAM NRP2 NSD1 NTS NUDT5 NXN OGDH OSBP OSGIN2
P4HB PAIP2 PALS1 PALS2 PAQR5 PCDHB16 PCNX2 PCSK5 PDE4B PDE6D PDIA6 PFN1 PHF12 PHLDB3 PIGT PIR PKM PLCE1 PLS3 PNN POLE POLK POLR1A POLR3H POTEF
PPIG PPP1CB PPP3CA PRRC2B PRRC2C PRXL2A PSMA7 PSMC4 PSPC1 PTDSS1 PTGES3 PTGR1 PTMS PTPRA PTPRK PXDN PYGO1 QRSL1 R3HCC1L RAB10 RAB14 RAD51B RAP1GDS1 RAPGEF1 RAPGEF2
RBPJ REV3L RFWD3 RMND1 RNASEH1 RNF121 RNF145 RNF38 RPL18A RPL27 RPL27A RPL37A RPS16 RPS2 RPS27A RPS29 RSF1 RSRC1 RTN4 RYBP S100A10 S100A4 S100A6 SCAF1 SCAPER
SCARB2 SCCPDH SCD SCLT1 SCN9A SEC11A SELENOI SEPTIN6 SERINC1 SERPINA2 SERPINE1 SET SFT2D2 SFTPA2 SH3KBP1 SINHCAF SLC10A7 SLC12A2 SLC12A6 SLC1A5 SLC25A21 SLC25A29 SLC27A4 SLC38A10 SLC38A9
SLC39A11 SLC5A6 SLC7A5 SLK SMC4 SMCHD1 SMG7 SNRPB2 SNTB2 SNX17 SPAST SPECC1 SPG21 SPIDR SRGAP2 SRGN SRP72 SRPK1 SRPK2 SRSF3 SSR2 ST3GAL2 STK39 STK4 STX8
SYBU TAC4 TACC2 TAF15 TANC1 TANGO6 TBC1D4 TBC1D5 TCF3 TCTN3 TET3 TFRC TGFB1 TGOLN2 TKT TMBIM6 TMCO1 TMED8 TMEM120B TMEM51 TMEM87B TMEM97 TMF1 TMTC3 TMX1
TNFRSF10A TNFRSF1A TOB1 TRAPPC3 TRIB3 TRIM24 TRIP12 TRMT1L TRNP1 TSKU TTBK2 TTC27 TTLL4 TUBGCP5 TXN2 UBA2 UBA6 UBAP1 UBE2G1 UBE2N UBL4A UBL5 UBR5 UBTF UBXN4
UGDH UGP2 URB1 USP37 USP6NL VAC14 VEGFC VRK1 VTI1A WDR43 WWC1 WWTR1 XIAP XPR1 XRCC6 XRN2 YLPM1 YWHAE ZBTB38 ZC3H14 ZFAND5 ZFAND6 ZFHX3 ZFR ZNF664

Down-regulated or lower (499):
SH3PXD2B, PSMC6, PDIA4, GRAMD1A, CTBP2, MYO10, TCF7L2, TALDO1, NR2C1, UBE3C, KRT18, DYM, SFXN5, MARCHF6, CNTNAP3B, MUC5AC, TJP1, ATXN2, FMN1, KDM5B, SLC22A3, FNDC3B, ABCC3, LDLRAD4, RBM3,
SH3RF2, COL5A2, SERBP1, SIPA1L3, GIPC1, BTG1, EPS8, SENP5, IQGAP1, KATNBL1, TCOF1, SNX1, DHX29, SP3, TMEM245, FGA, RHOT1, SLC22A23, PLCB1, ITGB1, CCNK, LINGO2, HECW2, CADM1, TXNRD1,
HNRNPA3, ELF2, POLR2A, ZCCHC7, B4GALT1, PLCH1, FCGBP, NSMCE2, NCOA2, FBXO31, STIL, NBEAL1, SETDB1, USP48, FZR1, PLD5, TYW1, ARF4, WWP2, ARID1B, AGAP1, CHD6, QSER1, FGD6, KLHDC10,
LRMDA, PABPC1, EEF1D, TCF12, MYO9A, DHX57, CYP20A1, CLASP2, RBFOX3, ELL2, LMCD1, LIN9, PRKCE, NTRK3, FCHSD2, MAML2, TOMM40, RPAP2, LLGL2, TRIM33, ARID2, RBMX, SH3RF1, SHLD1, NUMBL,
FUT8, AFG2A, PDE3A, CPT1A, MTUS1, PDE8A, SGMS1, CTDSPL, ZFYVE16, WWP1, SLC35D2, RPS6KA3, NMT1, DNMBP, EPB41L5, TAOK1, MIDEAS, UBE2K, STX16, RNASE1, LPGAT1, H3-3B, TTL, LUC7L, DYRK1A,
POLR3A, RPS23, TM9SF2, COMMD1, ANXA4, RAP1B, DDX17, COG5, SKIL, PIK3CB, ACIN1, SMAD2, MVP, GPCPD1, BCL9L, PLXNB2, CAMKMT, MELK, APTX, ANTXR1, FANCC, ICE2, GSR, GNAQ, RPS24,
CSDE1, SLC2A3, RABGAP1, STK24, ZFP36L2, RPS19, IGF1R, SPPL3, MFSD6, DENND5B, ENSA, MAGI3, CDR2, IMMT, UBE4A, GLIS3, GOLM1, RANBP17, CDK13, MAP3K14, RNF213, RPLP1, TPM1, TMED3, DGKD,
ZBTB20, SPPL2A, PICALM, FUBP3, KIF14, INO80, MAGED1, TRERF1, GEN1, TPRA1, JMJD1C, ZBTB4, AP1S3, XPO1, GAREM1, CUX1, MACROD2, CBFA2T2, ZP3, ANAPC5, LUC7L3, TUG1, CLCN3, EIF2AK1, ANKIB1,
ARHGAP26, PKP4, PACS1, RICTOR, MEIS2, TRAM1, USP15, ZSWIM6, CHD8, RUSC2, TFCP2, DGKH, ST6GAL2, MORF4L1, PLAA, IGSF11, IGFBP3, CYB5B, PPP2R5E, ACER3, GALM, MED13, RILPL1, CTTNBP2NL, CREB3L2,
SVIL, PMEPA1, NFX1, ZNRF3, ARHGAP29, HM13, UHRF2, PDE4D, CDK17, RAP1GAP2, RAB1A, MTCL2, LRIF1, PPP6R2, LIMS1, LRBA, SOS1, KMT2C, TRIM37, SF3B5, THSD4, PDE1C, SRRM1, FBXW7, TLK1,
TNFRSF10B, UBR3, AGO2, ATP6V0A1, KPNB1, PRDM4, METTL16, BCLAF1, HIPK3, RPL13A, BIRC6, WTAP, TANC2, PARP4, PHACTR4, FNBP1, WDFY3, KIF1B, DOCK5, RNASE12, GMDS, DIP2B, SSH1, YME1L1, RC3H1,
TTC7A, WSB1, CDK12, DHRS3, SRGAP1, TTC19, EP400, LIMCH1, ZZEF1, WDR82, YWHAZ, AFAP1, CRIM1, ANXA2, SSH2, KMT2E, UBC, SMG6, FN1, PNPT1, CKAP5, NPEPPS, KIF4A, ARIH1, BUB1,
UBP1, ANP32B, YY1, ACSL3, CTNNA1, CACNG8, NINL, SLC20A2, RDX, GOLGB1, MCU, TNFAIP8, UBR4, YARS1, TRAPPC9, NTMT1, AUH, NAP1L1, TMCC1, CLIP1, RBM39, FGD4, THSD7A, SLTM, MTHFD1L,
RERE, PRKCA, IRS2, ATXN3, LGR4, PDE8B, ZNFX1, GPC6, SPTBN1, NOPCHAP1, POLR1B, ZNF207, TNRC6B, UBE2E1, SMIM44, CA12, PTPRF, RBM47, RRAS2, PTPRS, R3HDM1, MRTO4, HPCAL1, USP53, ASH1L,
TRAPPC10, HERC1, CENPF, ITGB4, PUM2, RBMS1, TBC1D8, HSD17B11, FOXP1, AHI1, FBXW11, ANXA11, FOXJ3, NRP1, PPP2CB, BCAS3, RPL38, YWHAG, VPS53, CNOT4, RBM15, NFIB, DAPK1, RHPN2, RARRES1,
FOSL1, PRR12, GLYR1, CD46, PAN3, AVL9, KLF13, FBXO22, MED13L, SOD2, WDR70, NRG1, STAT3, DZIP1, GALNT10, TNRC6A, UBAP2, SNX8, VMP1, MLLT3, VEZT, KYNU, MAP1B, ELOF1, CCNF,
TPCN1, LAMP2, ETV6, CACNA1D, MAP4K4, TUFM, INPP4B, MBD5, TUBA1B, CCAR1, QRICH1, SQSTM1, TBL1XR1, PTK2, COL4A5, TRIO, WNK1, ERN1, PTPN4, ATP8B1, IGF2BP3, CAMSAP2, CCDC138, NUDCD3, TBK1,
VPS54, ZNF638, TRA2A, BMPR1A, MECP2, RASAL2, DSCAM, RPRD2, LONP2, PATJ, RORA, BTRC, GPATCH8, GFPT1, AVPI1, BMP6, TFPI, CSTPP1, PRR14L, PPP4R3B, WWOX, THADA, TACC1, SLC16A1, MKI67,
CAMK2N1, HELZ, EZR, SLC23A1, PHF21A, HNRNPL, CCNT1, CP, TOP2A, TMEM117, GNPTAB, N4BP2L2, L2HGDH, IPO9, RNF43, FOXK1, TNS3, CHKA, MUC5B, URI1, NFATC2IP, ZNF704, PHF20, SEZ6L2, MGLL,
PHLDB2, SLC25A2, PDIA3, USP25, NCOA1, HERC4, BRAF, MTDH, PHC3, RBM6, TPI1, HIP1, NCKAP5, SPNS1, ASAP1, NDUFS1, PDE10A, PHLPP1, HSP90B1, PPP1R13B, DENND4C, NAPG, TMC5, ATRN
